Gene set: FOXC1 Skin conditional Knockout 2 months GSE77256
Species: Mus musculus
Database: Enrichr library RNA-Seq Disease Gene and Drug Signatures from GEO
Study: GSE77256
Set type: genes differentially expressed between conditions of a GEO RNA-seq study
Resource: http://www.ncbi.nlm.nih.gov/geo/

Up-regulated or higher (497):
Actn1, Adam10, Adgrg1, Adgrg6, Adh7, Ahnak2, Ak1, Ak4, Akr1a1, Alcam, Aldoa, Alox12e, Anln, Anp32b, Anxa1, Anxa2, Anxa4, Ap2m1, Aplp2, Apoc1, Arf5, Arf6, Arhgef40, Arl6ip1, Aspn,
Asprv1, Atp1b3, Atp2b4, Atp5f1a, Atp5f1b, Atp5f1c, Atp5mg, Atp5pb, Atp6v0a4, Atp6v1b1, Axl, B2m, Bbox1, BC067074, Bcl11b, Bgn, Bhlhe40, Bnip3, Bsg, Btf3, C1qtnf12, Calm2, Calm4, Calr, Canx,
Cap1, Caprin1, Ca12, Cav1, Cav2, Cavin1, Cavin3, Cbx3, Ccdc3, Ccnd1, Ccnd2, Cct4, Cct5, Cd44, Cd63, Cd9, Cdc20, Cdh1, Cdk4, Cenpb, Cenpf, Cfl1, Chl1, Clca3a2, Cldn1,
Clec11a, Col12a1, Col1a1, Col4a5, Col4a6, Col5a2, Cox7a2l, Coxfa4l2, Cpne8, Crip1, Cs, Cst6, Ctnnal1, Ctnnb1, Ctsb, Ctsh, Cxadr, Cxcl16, Cyb5a, Dag1, Dbp, Ddb1, Dek, Dmkn, Dnmt1,
Dpy19l1, Dpysl3, Dsc3, Dsg1a, Dsg1b, Dsg2, Dynll1, Ebp, Ece1, Eef1a1, Eef1b2, Eef1g, Efna3, Egln1, Egln3, Eif3a, Eif3e, Eif3h, Eif3k, Eif3m, Eif4b, Eif5a, Emp2, Eno1, Eno1b,
Epcam, Epha4, Ext1, Fam162a, Fam180a, Fam53b, Fam81a, Fbln2, Fcgbp, Fgfbp1, Fkbp4, Fkbp9, Flot2, Fmod, Fst, Fth1, Fxyd6, Fzd2, Gapdh, Gas7, Gdi2, Gja1, Gli1, Glrx3, Glud1,
Gm10076, Gm10123, Rps18-ps6, Gm10288, GM11518, Gm12918, Gm13394, Gm15500, Gm15501, Mtrnr2l7, Gm21596, Gm29216, Gm4366, Gm4631, Gm5641, Rps7-ps3, Gm6863, Gm7336, Rps27a-ps3, Gm973, Gm9794, Gnai1, Gnai3, Gpc1, Gpx1,
H1f0, H2-D1, H2-K1, H2-Q4, H2-Q6, H2-Q7, H2-T22, H2-T23, H2az1, H3f3a, Has2, Hdgf, Hdlbp, Higd1a, Hmga1b, Hmgb1, Hmgb2, Hmgn1, Hnrnpa1, Hnrnpa3, Hnrnpab, Hnrnpf, Hnrnpk, Hoxc8, Hpgd,
Hprt1, Hrnr, Hsp90ab1, Hsp90b1, Hspd1, Hspg2, Htra1, Idi1, Ift57, Igfbp7, Il13ra1, Il17rc, Il4ra, Inhbb, Itih5, Itm2a, Itm2b, Kctd4, Kpna2, Kpnb1, Krt1, Krt10, Krt14, Krt16, Krt17,
Krt5, Krt77, Krt79, Krtdap, Lamp2, Lars2, Ldha, Lgals1, Lgals3, Lgals7, Lgalsl, Lgr6, Lig1, Lmcd1, Lmna, Lratd1, Lrrn3, Ltbp2, Ly6d, Ly6e, Man2a2, Map4, Mapk3, Mcm2, Mcm3,
Mcm4, Mcm5, Mcm6, Mcm7, Mdh1, Megf6, Mfap3l, Mif, Mill1, Mki67, Mlec, Moxd1, Mrfap1, Msn, mt-Atp6, mt-Co1, mt-Co2, mt-Co3, mt-Cytb, mt-Nd1, mt-Nd2, mt-Nd3, mt-Nd4, mt-Nd4l, mt-Nd5,
Mtpn, Myo1c, Myoc, Naca, Nap1l1, Ncald, Ncaph2, Nfatc1, Niban2, Nono, Notch1, Npm1, Nptn, Nr1d1, Nr1d2, Nrip3, Nsa2, Nt5dc2, Ntrk2, Nucleolin, Nudt4, Oaz2, Olfm1, P4ha1, P4hb,
Pabpc1, Paics, Palld, Pam, Parva, Pcdh20, Pcna, Pcsk6, Pcyox1, Pdgfb, Pdgfc, Pdia3, Pdia4, Pdia6, Pdzk1ip1, Pfkl, Pfn1, Pgam1, Pgk1, Phlda1, Phlda3, Phospho1, Phyh, Gpi1, Pkm,
Pkp1, Plod1, Plp2, Pls3, Pltp, Pof1b, Ppia, Ppic, Ppp1ca, Prc1, Prdx1, Prdx5, Prelid1, Pros1, Prpf19, Psap, Psat1, Psmb8, Psmb9, Psmc3, Psmd2, Psmd8, Psme2, Pten, Ptges3,
Ptma, Ptn, Ptp4a2, Pycard, Rab15, Rab18, Rab34, Racgap1, Rack1, Rad23b, Raly, Ran, Rangap1, Rhoa, Rnase4, Robo2, Rpl10-ps3, Rpl10a-ps1, Rpl13a, Rpl15, Rpl15-ps3, Rpl17, Rpl18, Rpl19, Rpl23,
Rpl23a-ps3, Rpl23a, Rpl24, Rpl26, Rpl3, Rpl3-ps1, Rpl32, Rpl36a, Rpl39-ps1, Rpl41, Rpl6, Rpl7, Rpl7a, Rpl8, Rpl9, Rplp0, Rplp1, Rpn1, Rps10, Rps11, Rps12, Rps12-ps3, Rps13, Rps15a, Rps17, Rps18,
Rps2-ps10, Rps24, Rps26, Rps27, Rps27rt, Rps3, Rps3a1, Rps4x, Rps6, Rps6-ps4, Rps8, Rpsa, Rpsa-ps10, Rrm1, Rtn3, Rtn4, Runx1, Rybp, Ryk, S100a11, S100a14, S100a6, Scd2, Scrg1, Serbp1,
Serpina3g, Serpina3h, Serpina3i, Serpinb11, Serpinb5, Serpinh1, Set, Sfxn3, Shisa2, Shmt1, Slc25a5, Slc38a4, Slc39a10, Slco3a1, Slitrk6, Smc2, Smc4, Smo, Sorcs3, Sostdc1, Spint2, Sptan1, Sptbn2, Srsf1, St13,
Steap4, Stmn1, Sumo2, Susd2, Synpo, Tacstd2, Tap1, Tardbp, Tcaf2, Tceal9, Tcp1, Tef, Tgm5, Timp3, Tle1, Tmed2, Tmem43, Tmem45a, Tnc, Tnfrsf18, Top2a, Tpi1, Tpm3-rs7, Tpm4, Tppp3,
Trim59, Trp73, Tspo, Tuba1b, Tubb5, Twsg1, Txndc17, Ucp2, Ugp2, Uhrf1, Vcp, Vdac1, Vegfa, Vsir, Wif1, Wls, Wnt7b, Ywhab, Ywhae, Ywhah, Zfp503

Down-regulated or lower (499):
Tmem245, Nfat5, Ccl27b, Jup, Nfil3, Ier2, Ppfibp2, Clstn1, Tmbim6, Gm17131, Cxcl14, Gas1, Tpt1, Fam171b, Ccl27al, Mid1, Ppp2r1b, Pim3, Nfib, Trp53inp1, Lamc2, Net1, Sema3e, Csrp1, Prpf8,
Kmt2d, Kif21a, Galnt15, Ndrg1, Filip1l, Oga, Camk4, Arl4a, Arhgap29, Anxa8, Nfkbia, Slc7a6, Plpp3, Nopchap1, Sqstm1, Fxyd3, Hnrnph1, Tnrc18, Slco2a1, Sh3pxd2a, Aff4, Arvcf, Arhgap44, Fgfr2, Ftl1,
Mt1, Fhdc1, Adamts1, Cyp4b1, Stim1, Capns2, Spop, Errfi1, Junb, Tagln2, Id3, Fos, Pdzd2, Btg1, Mafk, Sik1, Atp13a2, Sox9, Neo1, Sytl1, Cish, Micall1, Atf3, Ptgs2, Slc6a6,
Fus, Kif21b, Nbl1, Krt6a, Fosb, Sdc1, Nr4a1, Sack1d, Itpr3, Myo9a, Mitf, Srcap, Cdkn1a, Lhx2, Lmtk2, Mbnl1, Fbln1, Npnt, Per1, Col17a1, Kank1, Agrn, Srsf11, Crlf1, Lrig3,
Trabd2b, Thsd1, Cemip2, Fat2, Col18a1, Clec2d, Ctsd, Arrdc3, Ctnna1, Txn1, Emp1, Bok, Sfn, Maf, Atp1a1, Huwe1, Limk2, Fam167a, Hexb, Mical2, Son, Rhob, Slc6a8, Arid5a, Mcl1,
Cdc42bpg, Igdcc4, Socs3, Lamb3, Kmt2c, Itgb4, Sh3pxd2b, Ddr1, Ednra, Plch2, Klf4, Srf, Trim29, Nptx1, Id2, Cst3, Fosl2, Tns1, Cd34, Dnajb9, Sipa1l3, Gm42674, Fgfr1, Ezr, Cyp2s1,
Pnrc1, Rdx, Cd151, Jag1, Zfp36l2, Col7a1, App, Igfbp5, Adgra3, Tcf12, Ubc, Rbm5, Scel, Wnk4, Hsp90aa1, Il31ra, Thra, Cirbp, Pkd1, Foxc1, Ddx3x, Bicd2, Dusp6, Krt15, Oplah,
Cebpd, Amotl1, Pdlim5, Papln, Ablim3, Zmiz1, Mdm4, Tuba4a, Crim1, 2900026A02Rik, Grem1, Brd2, Rps5, Fzd5, St3gal2, Igfbp6, Garin4, Gsn, Perp, Hivep3, Ltbp4, Iffo2, Srsf5, Adamtsl4, Sdc4,
Arhgef28, Spon2, Slc3a2, Tpt1-ps3, Lama5, Hivep1, Nrbp2, Nxf1, Ctsl, Tax1bp1, Wwp2, Grik1, Ehd2, Tnfrsf11b, Sh3rf1, Tpm1, Lgr5, Clk1, Sertad1, Postn, Snrnp70, Sgk1, Npepl1, Hmcn1, Ahnak,
Ppp2r3a, Zfp36, Mfge8, Slc38a2, Luc7l2, Urah, Zfp36l1, Nfix, Afdn, Egr1, Pfn2, Tra2a, Rorc, Sack1g, Bcr, Nxn, Nrep, Sbsn, Mink1, Mtch1, Mark4, Klhl29, Antxr1, Gm21092, Irf6,
Lrp1, Col6a1, Trim25, Gcat, Ifrd1, Macf1, Zhx3, Gm42927, Tbc1d8, Lancl1, Srrm2, Serpinb8, Palmd, Irs2, Dkk3, Ecm1, Ankrd11, Acp3, Lpp, Appl2, Epha1, Flrt2, Chd6, Rnf152, Nfkbiz,
Trib1, Ptpn14, Mprip, Sptbn1, Efnb2, Sidt2, Arhgef12, Ppp1r15a, Dusp11, Hes1, Txnip, Plekhg3, Slc39a8, Plpp1, Rps28, Mideas, Tuba1c, Trrap, Tob1, Cdon, Ctdsp2, Ugdh, Plxnb1, Ank, Mtus1,
Map3k20, Pi15, Tmem72, Ccn2, Hmgcs2, Klf6, Aldh2, Map1lc3b, Rnd3, Mxd4, Trpv4, Ip6k1, Jund, Rbm39, Id1, Ptprf, Dst, Midn, Ahcyl2, Eif1, Dnajb1, Myh14, Usp54, Itga3, Tmem63a,
Slc25a3, Dgka, Smarca2, Myl6, Map3k1, Hspb1, Nt5e, Ddx5, Gm15459, Tgfbi, Maff, Mtmr11, Tacc2, Peg3, Ldb1, Hspa8, Kcnk2, Ankrd10, Ywhaz, Srsf3, Gm8113, Actb, Itprid2, Rapgefl1, Adcy1,
Gfra1, Dsg3, Apoe, Cd109, Atp6-ps, Trim2, Mbtps1, Ubb, Hspb8, Hspa1b, Clmn, Ackr4, Gm13301, Sardh, Cwc22, Fgfr3, Nisch, Fryl, Kidins220, Gls, Ier3, Esyt3, Ets2, Dusp1, Cbr2,
Baiap2l1, Cited2, Sgk3, Aff1, Col6a2, Laptm4a, Pbx1, Casz1, Mknk2, H3f3b, Mtmr12, Tnfrsf1a, Clic4, Prickle2, Duox1, Golim4, Prrc2c, Btg2, Pum2, Dsp, Slc44a2, Tenm2, Myo1e, Ccnl1, Mt2,
Prxl2a, Smtn, Fgf1, Dock9, Arhgef5, Gclc, Rpl13, Tspan9, Spart, Cadm1, Sfrp1, Mat2a, Sdf4, Abca1, Igfbp3, Cyp26b1, Foxp1, Prrc2b, Itgb6, Mef2a, Kmt2a, Bcl6, Tns4, Map4k4, Prlr,
Krt80, Tns3, Enc1, Calml3, Anapc5, Vat1, Hoxa7, Fchsd1, Gpsm2, Tle4, Tubb2a, Mmp14, Actg1, Lypd3, Ptprs, Rbm33, Gm8797, Tiam1, Lama3, Mmp2, Farp1, Flnb, Chat, Wsb1, Krt24,
Jun, Plxna2, Myc, Smg1, Eif4a2, Boc, Leng8, Tubb4b, Srsf2, Fam193b, Hr, Atf4, Dlgap4, Sf3b1, Ogdh, Pxdc1, Tmbim1, Trp53i11, Tns2, F11r, Abr, Polr2a, Tuft1, Sdk2, Csrnp1,
Ltbp3, Cadm3, Slc29a1, Zyx, Sphkap, Ccn1, Plat, Pkp3, Klf10, Klc3, Duoxa1, Camsap3, Gas6, Pik3r1, S100a4, Abl2, Aqp3, Zfp949, Tbx1, Tnxb, Egfr, Ormdl3, Exoc3l2, BC034090
